Perturbed factor: ETV1 (DataSet_01_35)
Organism: Homo sapiens
Source: KnockTF
Method: differential expression after knockdown or knockout of a transcription factor or cofactor; direction is not given

Most changed genes, in the source's order (500):
RSAD2, SLC2A3, IFIT2, TIMP3, G0S2, PROM1, ETNPPL, STC2, PLAU, RASL11B, PLXDC2, TMED4, ETV1, TBX2, IFI44L, PLAGL2, IFIT3, ANXA1, DYNLRB1, PIK3IP1, SLC22A5, GBP4, CTSL, DUSP6, SFRP2,
SHD, LGI2, IL7R, CYP3A5, NIP7, PLAAT4, CDK6, TSPAN5, PCP4, IGFBP3, MC5R, NGF, SOCS1, SOX8, CTSL3P, ISG15, JUN, WWC1, NUPR1, FHOD1, H2AC18, NKIRAS1, LGALS3BP, RCAN2, LY96,
DUSP1, CYGB, SLC29A3, EMILIN1, CAV1, HCP5, PRR11, TGFBR3, WARS1, NPY, FZD8, LMBRD1, TUBB6, RRM2, SLC11A2, SATB2, FSTL1, TMEM163, NEFM, SMTN, IRAK2, GNAI2, ADRB2, CCN2, HOXA6,
MX1, SLC38A1, CLEC3B, SIDT2, OCIAD2, IFI35, PXDN, IGSF5, LIPA, SF3A2, TP53INP2, GDF11, APIP, SMPD1, GMPR, SLC39A11, CFB, PCMTD1, MEOX2, EVI5L, SPON2, ARHGAP22, LRP11, SOX21, PDE2A,
SNORD46, ISLR2, PLSCR4, SLC6A3, JUND, PPAT, NCAM2, NRP2, FAM81A, DISP1, OPTN, IL17B, TINF2, EGR2, OAF, MTA2, RPL29, SGO1, CSRP1, SFXN2, ZFHX3, XBP1, NOTCH3, PLPP5, GPR20,
TXNIP, SERBP1, PISD, PARP14, SIPA1L2, TYMS, CREB3L2, ABCB1, STX11, BEX2, CASD1, LOC284023, SLC9A9, HOXC13, TYW1, INA, CNTNAP2, SLC7A1, NRGN, NPR3, COL5A2, ANGPTL2, PANX2, HERPUD1, H19,
ECI1, CYP4V2, RIN2, CA11, CLCNKA, HSD11B2, LHX8, CDK2AP2, UBA6, MXD3, MYOC, CLEC1A, PCMTD2, DDIT3, LIPE, ARL2BP, DLX5, TMEM54, MCOLN2, CXCL10, SGPL1, NMU, YWHAB, DACT3, PERP,
PNPO, SMAD6, AKR1C3, GNA14, INSIG1, LOC728643, STIM2, EML1, MRTO4, MGLL, KLHL23, DUSP3, ENG, GDF10, SAMD11, DDIT4, NKD2, CNN2, IFITM1, HDDC2, OAS1, HOXC10, KDELR3, RPL23AP7, HSPB7,
ADGRL2, TELO2, ITGA5, PRPS1, PTMA, MCEE, KCTD10, ACACB, GM2A, LRRC8A, SH3BGRL3, ROPN1L, STRN3, BCYRN1, VPS36, CGNL1, GSTA4, CAPZB, RAB1B, CEBPG, CELSR3, SPATA2, RHOD, CHPT1, SLC2A10,
CCDC28A, TNIP2, HMMR, TBC1D13, DHRS3, RASD2, JADE2, RTP4, CCNB2, GRPR, BTN3A3, ALDH1A3, ZCCHC9, IRF9, SLC36A1, GPC4, METRN, OMA1, IRF1, ACTG1, EIF4H, OVCA2, MLLT11, PIP5K1C, HSPA2,
RUVBL2, MYD88, SKAP2, PDGFRA, IGFBP4, FAM234B, TK1, FABP5, BMPR1A, TMBIM1, TMEM42, ETV6, ASF1A, ARL6IP5, HELZ2, MEF2D, CC2D2A, LGALS3, SLC8A2, USP36, CHSY1, CBX6, SLITRK3, VTA1, RPS15,
SYNPR, P3H1, AHCYL2, TRIB1, PTGER1, MAEA, YBX1, BCAT1, KIF14, PLEKHM1, ARHGAP20, FAABTP, CCPG1, PTPRK, DLG2, ATP6V0A1, CDH15, ACOX3, ALDH18A1, GCAT, LRRN2, RAB23, PABPC1, CYP1B1, SNAP23,
PTGR3, TSPAN31, SEC24D, ARFGAP2, CLEC11A, AIFM3, IFIH1, GABARAPL1, RND3, KLF9, ZCCHC7, TRAF3, MYLIP, GOLM1, RNF103, FASN, TNFAIP1, HEG1, SLC25A34, IER5L, LSM4, ARSD, NRIP3, STAT2, PLP2,
HADH, BMP3, SPRY2, NAPEPLD, PEX11B, ITGA4, VCP, KIF3C, SHANK2, IPO13, TMEM47, RAB10, CEACAM1, KIF21A, RBM14, RAB11FIP5, MEST, SLC6A9, SLC35G2, ZBTB20, COL3A1, SLC1A4, SLC16A2, GBP2, RPL13,
TUBA3E, PTN, TBL1X, CAMK1, TOMM22, WIPI1, ACSS1, SARAF, TST, SPIRE2, SEMA4F, RCOR3, PFKFB3, RDH10, LTBR, MED24, TPX2, TMEM140, BET1, DPP9, RTTN, SNX15, DNAJC12, IVD, SPC25,
HSPA9, SULT1C4, CTSZ, BSDC1, ARL6IP1, TGFBI, PNPLA7, RAB11FIP1, FJX1, NCOA7, TMEM43, SRGN, DPYSL4, CLPTM1L, COLGALT1, SNRPC, IFI44, CRABP2, DUSP5, S100A6, PACSIN2, DNAJA4, PLCD4, SOWAHC, NBR2,
TAP1, GTF3A, JPT1, SC5D, RPS26, ULK1, SCARB2, YBX2, BTN3A2, FAM133A, HCN3, PPP2R5A, TP53INP1, RIGI, HLA-B, STK35, SLC2A1, SRPRA, STK40, HTRA3, NEK6, PLPPR2, LOC338758, SFRP1, CRIPT,
GPBAR1, CAPNS1, GFPT2, MNT, ZNF148, LIAS, SPAG5, SLC1A1, DPY19L1, AIFM2, CD44, PRPF6, GPD1L, NAA38, CYP39A1, ELOVL5, MIF, GNL3L, PLA1A, LRFN4, NEFL, CBLB, SUPT5H, AFG3L2, SNORD15B,
VCAN, NEUROG2, MMP1, PPARGC1A, SLC25A10, ARL3, RCOR2, GSDME, CA13, DHDDS, FGFR1, ANKS1A, FMO3, CHAMP1, DIP2C, JDP2, GLA, PGM3, FRAT2, PYGL, TEF, KIFC1, ARHGAP19, FAM76B, TNFAIP3,
GINS3, RAB21, ALYREF, MFSD11, DAP, SERPINB9, FADS2, AP1S2, SLC7A5, TUBB7P, SH3BP4, ALDH5A1, CAVIN1, SWAP70, RNF170, TMEM14A, CENPA, PRC1, CARS1, BCO1, NPC2, C1RL, ASB13, CMPK1, PHACTR2
